Acetate Effector Glucose Restriction GSE128591 1
Mus musculus, Enrichr library RNAseq Automatic GEO Signatures Mouse

Study: GSE128591
Set type: genes differentially expressed between conditions of a GEO RNA-seq study

Up-regulated or higher (250):
Aar2, Abtb1, Acaa1a, Acsbg1, Actb, Actg1, Actr1a, Adam8, Adprh, Afg3l1, Afp, AI413582, Aldoc, Anapc2, Anxa4, Ap1g2, Ap1m1, Ap2m1, Arhgap45, Arhgdib, Arl2bp, Asb1, Ass1, Astl, Atg13,
Atg4d, Atp6v0d1, Atp6v1b2, Atxn10, B3galt4, B3galt5, Bak1, Bckdha, Bcl7b, Bcl7c, Bin1, Blcap, Bscl2, CAAA01147332.1, Capn1, Capn10, Capns1, Cdipt, Chchd6, Chil5, Chmp1a, Chmp2a, Cnppd1, Col20a1, Copz1,
Cotl1, Crmp1, Cspg5, Ctdnep1, Ctsa, Cx3cl1, Cyth4, Dbnl, Ddx28, Dnlz, Dnttip1, Dok4, Dusp1, Ebp, Edem2, Efhd2, Elmo2, Emc10, Endog, Nbl1, Evi5l, Eya2, Faap20, Fam177a2, Fam241b,
Fbxo4, Fbxw5, Fdps, Fkbp8, Flad1, Flt3l, Fuca1, Gabarap, Gba1, Glmp, Gm14121, Gm20431, Gm2810, Gnai2, Gnb2, Gpr137b, Grb10, Gtf3a, Gzmm, H2-D1, H2aj, Hcst, Hmga1, Hps6, Dap,
Iba57, Ifitm3, Iqck, Itm2b, Kcnk7, Kctd10, L1cam, Lamtor1, Lpcat3, Maf1, Map1lc3a, Map1lc3b, Map2k3, Marchf2, Mbd3, Mcrip1, Mdh2, Mgll, Micu1, Mkrn1, Mocos, Mrps24, Mrs2, Msrb1, Psap,
Mul1, Mvk, Mvp, Myl12a, Myo1f, Ncbp2as2, Ndnf, Ndufb10, Ndufv3, Nipal3, Nkiras2, Nlrp1a, Npc2, Nxnl1, Pard6a, Parp10, Pcyt2, Pdlim2, Pef1, Pgls, Pias3, Pigv, Piwil2, Pop7, Ppp1r16a,
Prkab1, Prkcsh, Prkcz, Prmt2, Cap1, Psmb10, Ptk2b, Pxmp4, Pycr1, Rab27b, Rabac1, Rap1gap2, Rce1, Recql5, Reep5, Ret, Retreg3, Rfxank, Rgs14, Rit1, Rnf152, RP24-83E15.4, Rrad, Rtf2, Rusc1,
S100a6, S1pr4, Scand1, Scly, Scpep1, Selenow, Shisa5, Sigirr, Sin3b, Sirt7, Dda1, Slc27a4, Slc39a3, Slc39a4, Slc48a1, Slc4a11, Slc6a8, Snx20, Soat2, Spef1l, Spryd3, Spsb3, Srrd, Srxn1, Stn1,
Stra6, Sys1, Taf10, Tarm1, Tbc1d10a, Tbc1d13, Tex261, Tex264, Tle5, Tm2d2, Tmem221, Tmem43, Tmub2, Tnfrsf26, Tom1, Tomm6, Tor3a, Tor4a, Tpgs1, Tprg1l, Tpst2, Tradd, Trafd1, Trappc2l, Triobp,
Trpc4ap, Tspo, Tspoap1, Ttll11, Tuba1a, Tusc2, Txn2, Uba7, Ubc, Ube2g2, Uchl1, Uck1, Vps11, Vps33a, Vps35l, Vrk3, Wbp1l, Wdr1, Wipi2, Wscd2, Yif1a, Yif1b, Yipf1, Zfand2a, Zfyve21

Down-regulated or lower (250):
Pus10, Slc30a2, Pnpt1, Cab39, Ythdf3, Klhl7, Rpf2, Il2, Amd1, Strn3, Ccdc174, Orc4, Fkbp3, GM28048, Rsl1d1, Ppat, Spcs3, Sowahc, Pip4k2a, Fubp3, Tagap, Prpf40a, Mios, Srsf2, Scyl2,
Ddn, Ddx10, Kdm5d, Rap1a, Pum3, Zc4h2, Nucleolin, Podnl1, Eif2s3x, Galnt1, Ddx5, Larp4, Pank3, Zfp146, Styx-ps, Zfp397, Arglu1, Hvcn1, Tmem68, Ccdc125, Prpf38b, Arhgap5, Exoc2, Mmgt1, Zfp433,
Rgs1, Eif4a2, Zfp189, Zfp24, Cacybp, Ptp4a1, Nop58, Slu7, Pcnp, Zmym2, Ubxn7, Tmtc4, Polr1f, Trim30a, Inpp5f, Rnf19a, Tbx21, Ipo11, Ccnl1, Hdac2, Cd226, Tmem168, Canx, AU019823, BC026585,
Ptcd3, Plaa, Hccs, Cmah, Ube2q2, Dhx15, Gimap8, Tnfsf11, Itch, Trnt1, Gtpbp4, Nipa2, Mtrex, Eed, Klhl23, Cul1, Strbp, Manea, Naa30, Lgalsl, S100pbp, Rbbp9, Aldh1l2, Zc3h15, Atl2,
Papolg, Rybp, Hspd1, Ifit2, Rbm34, Tardbp, Dnttip2, Znhit6, Naa25, A430033K04Rik, Ivns1abp, Srsf10, Gm9978, Marchf7, Samtor, Matr3, Zbtb35, Nmd3, Syngr1, Ddx3x, Tacstd2, Nfyb, Bmi1, Themis, Chordc1,
Eif3j2, Nek7, Armcx3, Txlng, Mdfic, Smim10l1, Srsf1, Sema4c, Rnmt, Hectd2, Rps6ka3, Orc2, Arsk, Tnfaip8, Ccn1, 6820431F20Rik, Hnrnpa2b1, Cd69, Tra2a, Etf1, Rgs8, Aldh2, Cept1, Zfp599, Zfp709,
Hsp90b1, Plk2, Herc4, Acsl6, Gpr162, Mbip, Sanbr, Gm21092, Smpdl3a, Scai, Ppid, Pms1, Caap1, Vps54, Il3, Cul2, Ogt, Tent4b, Hemgn, Ticam2, Zfp874a, Tank, Tra2b, Clock, Wls,
Dnaja1, Phf6, Abcd3, Kdm4c, Arhgef25, Katnbl1, Ptges3, Cdkn2aip, Tmed7, Mier1, Xrn2, Zbtb6, Dr1, Arl14ep, Zscan12, Mpzl2, Hnrnpr, Phtf2, Ccl3, Stk38l, Arl5a, Ddx1, Csf2, Api5, Pmaip1,
Plekho1, Wdr43, Gmps, Gm4924, Skic3, Fyttd1, Cct8, Gm6483, Bivm, Asf1a, Ppp1cb, Tomm70a, Nabp1, Gnl3, Tspan2, Syncrip, Ube2g1, Csnk2a1, Spata1, Nrn1, Kras, Ccdc50, Metap2, Msi2, Eif3j1,
Chuk, Polr1has, Lrpprc, Arl6, Zfp930, Rnf138, Zfp770, Ccnt2, Qtrt2, Pdgfb, Rnf2, Cd63, Set, Ppp4r2, ADSS, Atl3, Mcts1, Zranb2, Galm, Naa50, 1110032F04Rik, Slc25a36, Zcchc7, Wnt3, Taf1d
